Organism: Homo sapiens
Source: Enrichr library Sciplex Drug Perturbation Signatures 2025
Set type: genes differentially expressed after treatment with a drug or compound
Resource: https://jaspar.elixir.no/

Up-regulated or higher (500):
AAK1, ABCC2, ABHD12, ABTB3, ACAD9, ACOT9, ACSS2, ACTN4, ADH5, ADNP, AFG2A, AGAP1, AGFG1, AGO1, AGO4, AGPS, AHCYL2, AHNAK2, ALDH1A1, ALDH3A1, ANKMY1, ANKRD13C, ANKRD28, ANO6, ANP32E,
ANTXR1, ANXA1, ANXA2, APBB2, AREG, ARHGAP24, ARHGEF2, ARID1B, ARPC4-TTLL3, ASAP2, ASCC1, ASH1L, ASPH, ASPM, ASTN2, ASXL1, ATAD2, ATM, ATP11C, ATP5F1E, ATXN7L1, AUTS2, B4GALT5, BASP1, BBX,
BCL7A, BLTP3B, BMPR2, BORCS5, BPNT2, BPTF, BRI3BP, BRIP1, CADM1, CALD1, CALM1, CALM2, CALR, CAMK2D, CAMKMT, CAVIN1, CCDC88A, CCND3, CCNY, CCT3, CCT7, CDC42SE2, CDIN1, CDK8, CDKAL1,
CENPC, CENPF, CENPK, CENPM, CENPP, CEP128, CEP57L1, CFDP1, CHCHD2, CHD4, CHLSN, CHST11, CIP2A, CIZ1, CLDN2, CLIP1, CLTC, CMIP, CMSS1, CNOT1, CNOT2, COL4A4, COL4A5, COMMD1, CPEB3,
CPPED1, CRIM1, CSDE1, CSGALNACT1, CSNK1A1, CTNNA1, CUEDC1, CUL3, CYB561, CYRIB, DCAF7, DCBLD2, DCDC1, DCDC2, DDX27, DDX3X, DDX46, DEK, DENND1A, DENND1B, DEPDC1B, DIAPH1, DIAPH3, DIP2B, DLG1,
DLGAP5, DMWD, DOCK9, DSPP, DST, DTL, DTNB, DYNC1H1, DYNC1LI2, EDF1, EFNA5, EHMT1, EIF4B, ELOF1, ELOVL6, ENAH, ERO1A, ETV6, EXOC4, EXOC6B, EXT1, FAF1, FAM120A, FAM135A, FAM13A,
FANCA, FAR1, FBXO17, FBXW7, FDPS, FLNB, FMNL2, FOXN2, G3BP2, GABRB3, GALNT10, GALNT18, GATAD2B, GCLM, GIT2, GLG1, GLIS3, GNG5, GNPDA1, GOLPH3, GPC6, GPHN, GPRIN3, GRB2, GULP1,
GXYLT1, H2AZ1, H2AZ2, HACD3, HACL2, HDAC4, HDHD5, HECW1, HERC4, HLCS, HMGB1, HNRNPAB, HP1BP3, HSDL2, HSP90B1, HSPA5, HSPB1, HSPBP1, HSPG2, HUWE1, ID3, IGF1R, IGFBP3, ILF3, INTS7,
IPO7, ITFG1, ITGA3, ITGB1, ITPA, ITSN2, JARID2, KAT6A, KATNBL1, KATNIP, KCTD1, KCTD3, KDELR1, KDM2A, KDM6A, KIF11, KIF14, KIF18A, KIF4A, KLHL42, KNTC1, KPNA6, KPNB1, KRT18, KRT19,
KRT8, LAMC1, LARP1, LARS1, LCMT1, LETM1, LIMD1, LIN28B, LLGL2, LMNA, LOC112694756, LPP, LRIF1, LRRFIP1, LRRK1, LSM14A, LSM3, MAD1L1, MAML2, MAP1B, MAP4, MAPKAP1, MAST2, MBNL1, MBOAT7,
MCM8, MED13L, MGST1, MIER3, MKKS, MLLT10, MMS22L, MPG, MRPS34, MTCL1, MTHFD1, MTIF2, MTMR12, MUSK, MVP, MYEOV, MYLK, MYO10, MYO1D, MYO1E, MYO5C, MYOF, NAT8, NCAPD2, NCKAP5,
NCOR2, NDRG1, NF1, NFIA, NIPBL, NOTCH3, NRCAM, NSMCE2, NT5C3A, NTMT1, NTRK3, NUCKS1, NUP153, NUP35, NUP98, OSBPL3, OTULIN, OXA1L, OXR1, PARVB, PBX1, PCBD2, PCCA, PCSK5, PDE10A,
PDE3A, PDE4B, PDE4D, PDGFD, PDIA4, PDS5B, PDSS2, PFN1, PHIP, PHKB, PI4KA, PIR, PKM, PLAA, PLCE1, PLCXD3, PLXNB2, PMM1, PMS2, POC1B, POLA1, POLR1B, POLR2A, POLR3A, POU2F1,
PPARG, PPIB, PPP1R10, PPP3CA, PPRC1, PRC1, PRKCA, PRKD1, PRKD3, PRKDC, PRMT3, PRPF8, PRRC2C, PRSS23, PSMD1, PTBP2, PTP4A1, PTP4A2, PTPRM, R3HDM2, RAB10, RAB2A, RAB6A, RABGAP1L, RAD51B,
RAP1GDS1, RBBP8, RBFOX2, RBL1, RBM15, RBMS1, RBMX, RFX3, RHOBTB1, RNASE3, RNF121, RNF217, RNF43, RNGTT, RPL23, RPLP0, RPS18, RRP7A, RSRC1, RSRC2, S100A10, SANBR, SCAMP5, SCMH1, SEC62,
SELENOI, SEMA3A, SERPINA2, SETD5, SFT2D2, SH3RF2, SHKBP1, SIPA1L1, SIPA1L3, SLC25A17, SLC26A2, SLC35F3, SLC39A11, SLX4IP, SMAD2, SMAP1, SMG6, SMIM44, SMYD3, SNRPC, SNX14, SOS1, SOX9, SPATS2, SPATS2L,
SPC25, SPIDR, SPTBN1, SPTLC2, SRGAP1, SRGAP2, SRPK2, SSBP2, SSH2, SSR3, ST6GAL1, STAT1, STIL, STK11IP, STK39, SUCLG2, SUCO, SUMF1, SYT1, TAF12, TAF1B, TAFA5, TARBP1, TASOR2, TBC1D5,
TBL1X, TCF12, TCF7L2, TEAD1, TECPR1, TENT4B, TFRC, THADA, TK1, TLK1, TM2D1, TMCC1, TMED4, TMEM164, TMEM178B, TMEM245, TMEM260, TMEM51, TMEM97, TMOD3, TMX4, TNFAIP8, TNKS2, TNRC18, TPM3,
TPX2, TRAPPC9, TRIO, TRIP11, TRIR, TRNP1, TROAP, TUBB, TYW1, U2SURP, UBASH3B, UBB, UBE2L3, UBE2Z, UBE4B, UBR3, ULK4, USP15, USP37, VEZT, VIM, VKORC1L1, VMP1, VOPP1, VPS36,
VPS45, VWA8, WASF2, WDFY2, WDFY3, WDR33, XPO1, XPO6, XRCC2, XRN2, YEATS2, YWHAG, ZEB1, ZFAND5, ZFAND6, ZFP36L1, ZMYND11, ZMYND8, ZNF107, ZNF207, ZNF335, ZNF407, ZNF518A, ZNF655, ZZZ3

Down-regulated or lower (500):
ABCC1, ABCC3, ABCC4, ABTB2, ACBD3, ACER3, ACSL3, ADIPOR2, AEBP2, AK1, AKAP10, AKR1C1, AKR1C2, AKT3, ANAPC7, ANK3, ANKRD11, ANKRD17, ANP32A, ANXA4, ANXA7, AOPEP, APP, APPBP2, ARF4,
ARFGEF2, ARHGAP32, ARIH1, ARSD, ATE1, ATP2A2, ATP2C1, ATP6V0B, ATRN, ATXN2, AVL9, AVPI1, AZIN1, BAIAP2L1, BAZ1B, BAZ2B, BIRC6, BLTP3A, BMERB1, BMPR1B, BRAF, BRD10, BRK1, BSG, BTN3A3,
C5, CA12, CAAP1, CACNA1D, CACNA2D1, CADM2, CAMTA1, CAPN7, CAPZA1, CARHSP1, CBR4, CCDC6, CCNI, CD151, CD38, CD44, CDC42BPA, CDC42BPB, CDC73, CDK13, CEACAM19, CEACAM6, CERS6, CFLAR, CHD8,
CHD9, CKAP4, CLIP2, CLU, CNOT10, CNTN1, CNTNAP3, CNTNAP3B, CNTROB, COA1, COBL, COX6C, CP, CPEB2, CPLX2, CPNE8, CPT1A, CREBBP, CRK, CS, CSTPP1, CTSA, CYP20A1, CYSTM1, DARS1,
DCAF10, DCTN2, DDRGK1, DDX52, DENND4A, DHTKD1, DHX29, DHX32, DIP2C, DIS3L2, DLGAP3, DNMT3A, DPY19L3, DSTN, ECH1, EEF1D, EEF2, EIF3A, EIF3K, EIPR1, ELL2, ENSA, EPC1, EPS8, ERC2,
ERMP1, ETF1, EXT2, EYA4, EZR, FAF2, FAM161A, FAM168B, FAM177A1, FAM222B, FAM91A1, FBL, FBXL20, FBXO21, FBXW8, FGA, FGD6, FGG, FGL1, FHIT, FILIP1, FNBP4, FNDC3A, FOCAD, FOSB,
FOSL1, FOXP1, GALNT11, GAREM1, GBE1, GCC2, GCNT2, GEN1, GFPT1, GGT7, GINS1, GLDC, GLS2, GMDS, GNAQ, GNB5, GNPTAB, GNS, GOLGB1, GORASP2, GPCPD1, GPX2, GRAMD1A, GRID1, HECTD1,
HELB, HIP1, HIPK3, HKDC1, HOMER2, HSPA4, HSPA8, IDE, IFT43, IGF2BP2, IGFBP4, INPP5K, INTS10, ITGB5, ITPKC, JUP, KDM3B, KIDINS220, KIF21A, KLF5, KPNA4, LAMA5, LANCL1, LARP4, LDHB,
LGALS12, LGR4, LHFPL2, LMBR1, LMTK2, LNPK, LPAR1, LPGAT1, LRBA, LRMDA, LRP10, LSM12, LTBR, LUC7L, LUC7L3, MAGT1, MAP2K4, MAP3K14, MAP3K20, MAP3K8, MAP4K3, MARK3, MBD5, MDM2, MECP2,
MEGF8, METTL8, MGME1, MICAL2, MICU1, MINDY2, MITF, MKLN1, MLEC, MON2, MRTFA, MTA3, MTUS1, MUC5B, MYO5A, NAA25, NAA35, NACA, NBEAL1, NECTIN2, NEDD4, NEK9, NFAT5, NFX1, NKTR,
NLGN4Y, NLK, NOL10, NPAS2, NPEPPS, NPLOC4, NQO1, NR1D2, NR4A1, NRG1, NTN4, NUAK1, NUFIP2, NUMB, OFD1, OPA3, OPHN1, P4HB, PABPC1, PALLD, PAQR5, PARD3B, PCBP2, PCDH9, PCNX2,
PCYOX1, PDE8A, PDIA5, PDXK, PER2, PFKFB3, PGM2L1, PHF20, PIBF1, PIGO, PIK3C2A, PIKFYVE, PLA2G4A, PLA2R1, PLAUR, PLCB1, PLCB4, PLD3, PLD5, PLEKHH2, PLIN4, PLS3, PMEPA1, PPA2, PPP1R9A,
PRDX1, PREPL, PRKCE, PRKCH, PROC, PRPF3, PRTG, PSMD7, PSMD8, PSME4, PTBP3, PTEN, PTK2, PTPRK, PTTG1IP, PUM2, QKI, QSER1, R3HDM1, RAB1A, RABL6, RAI14, RALGAPA2, RAP1B, RAP1GAP2,
RAPH1, RARS1, RB1CC1, RBFOX3, RBM23, RBM25, RBM39, RBM41, RBPMS, RC3H1, RCOR3, RDH11, REPS1, RHEB, RHPN2, RIMKLB, RIN3, RIOK3, RNF145, RNF19A, RNF213, RNF216, ROBO1, ROCK1, RPAP2,
RPH3AL, RPL11, RPL13A, RPL15, RPL29, RPL37, RPL4, RPL8, RPN1, RPN2, RPS11, RPS13, RPS14, RPS16, RPS19, RPS24, RPS6KB1, RPS7, RPS9, RUSC2, S100A11, SBF2, SCN9A, SEC22A, SEC23A,
SEC23B, SENP6, SEPHS1, SEPTIN6, SEPTIN9, SERINC5, SF3B1, SF3B2, SF3B3, SH3KBP1, SH3PXD2B, SHLD1, SHTN1, SKIL, SLA2, SLC22A3, SLC23A1, SLC25A12, SLC2A13, SLC35D1, SLC37A3, SLC38A1, SLC38A2, SLC38A9, SLC39A9,
SLC7A11, SLK, SLPI, SLTM, SNX1, SNX6, SPAG9, SPPL3, SPRED2, SQSTM1, SRFBP1, SRP54, STAT3, STAT5B, STAU2, STIM1, STK24, STK38L, STRN3, SYMPK, SYNCRIP, TANC2, TAOK1, TAOK3, TBC1D8,
TCP1, TFPI, TGFBI, TGFBR3, THSD4, THSD7A, TIGAR, TLK2, TLN2, TM4SF1, TM4SF20, TM4SF4, TM9SF4, TMBIM6, TMEM135, TMEM267, TMEM41B, TMEM65, TMEM87A, TMSB10, TNFRSF10B, TNPO1, TNRC6B, TNS3, TPCN1,
TRA2B, TRAPPC8, TRIM33, TRPC4AP, TSKU, TTC28, UACA, UBA1, UBA6, UBE2D2, UBE2E2, UBE2G1, UBE2R2, UBL4A, UBTF, UEVLD, UGDH, UNC13B, UNK, USO1, USP32, USP36, USP42, USP8, VCL,
VPS13B, VPS13C, VPS29, VSIG10, WASL, WDPCP, WDR20, WDR76, WIPF1, WWTR1, XPO7, XRCC5, YIPF4, ZBTB20, ZBTB35, ZC3H14, ZC3H3, ZFAND3, ZFC3H1, ZKSCAN1, ZNF367, ZNF496, ZNF609, ZNF638, ZRANB3

Set: A549 CIMETIDINE 100NM 24H
